Organism: Homo sapiens
Source: Enrichr library LINCS L1000 Chem Pert
Set type: genes differentially expressed after treatment with a drug or compound
Resource: https://clue.io/

Up-regulated or higher (107):
- ABCA1 (ATP binding cassette subfamily A member 1)
- ABCG1 (ATP binding cassette subfamily G member 1)
- AHNAK (AHNAK nucleoprotein)
- ALDH1A3 (aldehyde dehydrogenase 1 family member A3)
- AMDHD2 (amidohydrolase domain containing 2)
- AMIGO2 (adhesion molecule with Ig like domain 2)
- ATP9A (ATPase phospholipid transporting 9A)
- BEX3 (brain expressed X-linked 3)
- BNIP3L (BCL2 interacting protein 3 like)
- BTF3 (basic transcription factor 3)
- CA12 (carbonic anhydrase 12)
- CALML5 (calmodulin like 5)
- CAMK2N1 (calcium/calmodulin dependent protein kinase II inhibitor 1)
- CAMLG (calcium modulating ligand)
- CAST (calpastatin)
- CCNB1IP1 (cyclin B1 interacting protein 1)
- CD36 (CD36 molecule (CD36 blood group))
- CDKN1C (cyclin dependent kinase inhibitor 1C)
- CSNK2A2 (casein kinase 2 alpha 2)
- CUX1 (cut like homeobox 1)
- DCLK1 (doublecortin like kinase 1)
- DNAJB2 (DnaJ heat shock protein family (Hsp40) member B2)
- DUSP4 (dual specificity phosphatase 4)
- EGR2 (early growth response 2)
- EGR3 (early growth response 3)
- EIF2S3 (eukaryotic translation initiation factor 2 subunit gamma)
- EIF4B (eukaryotic translation initiation factor 4B)
- ELOVL4 (ELOVL fatty acid elongase 4)
- ETHE1 (ETHE1 persulfide dioxygenase)
- FAXDC2 (fatty acid hydroxylase domain containing 2)
- FLG (filaggrin)
- FOSB (FosB proto-oncogene, AP-1 transcription factor subunit)
- GOLGA8A (golgin A8 family member A)
- GOLGA8B (golgin A8 family member B)
- GPER1 (G protein-coupled estrogen receptor 1)
- GPR137B (G protein-coupled receptor 137B)
- H2AC25 (H2A clustered histone 25)
- HEBP1 (heme binding protein 1)
- HOPX (HOP homeobox)
- HSD17B11 (hydroxysteroid 17-beta dehydrogenase 11)
- IFITM1 (interferon induced transmembrane protein 1)
- IGBP1 (immunoglobulin binding protein 1)
- IRS2 (insulin receptor substrate 2)
- ITGA3 (integrin subunit alpha 3)
- ITPR3 (inositol 1,4,5-trisphosphate receptor type 3)
- KDM6B (lysine demethylase 6B)
- KLF6 (KLF transcription factor 6)
- KLF9 (KLF transcription factor 9)
- KYNU (kynureninase)
- LDOC1 (LDOC1 regulator of NFKB signaling)
- LETMD1 (LETM1 domain containing 1)
- LGALS3 (galectin 3)
- LORICRIN (loricrin cornified envelope precursor protein)
- LTA4H (leukotriene A4 hydrolase)
- LTBP3 (latent transforming growth factor beta binding protein 3)
- MAF (MAF bZIP transcription factor)
- MAFF (MAF bZIP transcription factor F)
- MAN2A1 (mannosidase alpha class 2A member 1)
- MAP2K5 (mitogen-activated protein kinase kinase 5)
- MAPK13 (mitogen-activated protein kinase 13)
- MET (MET proto-oncogene, receptor tyrosine kinase)
- MGLL (monoglyceride lipase)
- MINDY1 (MINDY lysine 48 deubiquitinase 1)
- MME (membrane metalloendopeptidase)
- MNT (MAX network transcriptional repressor)
- MTMR11 (myotubularin related protein 11)
- MYOF (myoferlin)
- NCOR2 (nuclear receptor corepressor 2)
- NOP53 (NOP53 ribosome biogenesis factor)
- NPC1 (NPC intracellular cholesterol transporter 1)
- NRN1 (neuritin 1)
- OPTN (optineurin)
- PDGFC (platelet derived growth factor C)
- PGLS (6-phosphogluconolactonase)
- PHYH (phytanoyl-CoA 2-hydroxylase)
- PIK3IP1 (phosphoinositide-3-kinase interacting protein 1)
- POLR1D (RNA polymerase I and III subunit D)
- QPCT (glutaminyl-peptide cyclotransferase)
- RASSF2 (Ras association domain family member 2)
- RELB (RELB proto-oncogene, NF-kB subunit)
- RGS10 (regulator of G protein signaling 10)
- RPL31 (ribosomal protein L31)
- RPL36 (ribosomal protein L36)
- SEMA3C (semaphorin 3C)
- SERPINE1 (serpin family E member 1)
- SIDT2 (SID1 transmembrane family member 2)
- SLC16A6 (solute carrier family 16 member 6)
- SLC16A7 (solute carrier family 16 member 7)
- SLC35G2 (solute carrier family 35 member G2)
- SLC67A1 (solute carrier family 67 member 1)
- SMARCD3 (SWI/SNF related BAF chromatin remodeling complex subunit D3)
- SNHG32 (small nucleolar RNA host gene 32)
- SPINT2 (serine peptidase inhibitor, Kunitz type 2)
- STX1A (syntaxin 1A)
- SULT1A1 (sulfotransferase family 1A member 1)
- SULT1C2 (sulfotransferase family 1C member 2)
- SYT1 (synaptotagmin 1)
- TNIP1 (TNFAIP3 interacting protein 1)
- TPP1 (tripeptidyl peptidase 1)
- TRAPPC6A (trafficking protein particle complex subunit 6A)
- TRIM8 (tripartite motif containing 8)
- TSC22D3 (TSC22 domain family member 3)
- VDAC1 (voltage dependent anion channel 1)
- WDR45 (WD repeat domain 45)
- ZC3H12A (zinc finger CCCH-type containing 12A)
- ZIC1 (Zic family zinc finger 1)
- ZNF277 (zinc finger protein 277)

Down-regulated or lower (168):
BIRC5, MELK, DNA2, SMC4, RAD51, PBK, RNASEH2A, CALR, KRT4, TK1, PRIM1, E2F8, RPA3, ORC6, RFC3, ELANE, GINS2, MKI67, FANCG, KIF18B, NTS, YKT6, TYMS, FGFR4, CDK1,
AURKA, NUSAP1, MYCBP, VRK1, CDC20, TMPO, ANP32E, ZBTB18, CDC7, EXO1, DHCR24, TIMELESS, SHCBP1, CEP55, AEBP1, NCAPG, MYBL2, ANP32A, CDK2, CSRP2, TOP2A, KIF14, NDC1, BUB1, FANCI,
GTSE1, DBF4, KIF4A, ECT2, MCM5, PHGDH, RACGAP1, CENPU, SKP2, RRM2, KIF20A, S100A8, XBP1, BRCA1, ZWILCH, NDC80, ASPM, KIF23, RAD54B, CCNA2, HELLS, CENPA, CXCR4, PDE4B, RFC5,
HMGB2, RRM1, POLA2, PCLAF, HAT1, KIF15, DNAJC9, GPX2, LUM, CKS1B, STIL, TSPAN13, DNAJA1, IGL, MCM6, MCAM, POLE2, PSPH, ASF1B, SUV39H1, ESPL1, ATAD2, GMNN, GCLM, FKBP11,
ECM1, FABP5, PLK4, MAD2L1, MCM3, ODC1, DLGAP5, CXCL14, HJURP, KPNA2, USP1, NEK2, FEN1, CDC6, PPP1R3C, CENPN, SDF2L1, KIF11, TRIP13, NCAPH, TPX2, RFC4, GPM6B, TRIM2, MCM4,
UBE2C, CDCA8, BCHE, CDC25A, TUBG1, G0S2, CIT, PROM1, HERPUD1, AURKB, ZWINT, KRT5, GINS1, GAL, GINS4, APOBEC3B, RAD51C, MCM2, FKBP14, SMC2, HMMR, ADGRL2, DTL, OIP5, PSAT1,
VTCN1, LTF, PRC1, LMNB1, TMEM97, CDCA3, NCAPG2, VCAM1, FOXM1, RAD51AP1, SPC25, DSCC1, SRGN, MCM10, NEIL3, SPAG5, CDKN3, TTK

Set: LJP005 A549 24H-NVP-BEZ235-0.12
